# Tgf-Β1 Licensed Superior Allograft GSE150008 1

Organism: Mus musculus
Source: Enrichr library RNAseq Automatic GEO Signatures Mouse
Set type: genes differentially expressed between conditions of a GEO RNA-seq study

Up-regulated or higher (250):
Xpot Ccbe1 Pmepa1 Lhfpl2 Whrn Hk2 Gadd45a Adcy7 Galnt7 Prag1 Spsb1 Dtx4 Bhlhe40 Tuft1 Egln1 Pmaip1 Glce Pkp1 Txnrd1 Angptl2 Axl Fyn Fxyd5 Hsph1 Sinhcaf
Ifrd1 Abcb1b Tnc Chka Stbd1 Ttc7 Adarb1 Loxl3 Ftsj3 Lgr6 Erfe Polr3g Specc1 Ctsl Klf13 Phf10 Rrp12 Myc Nolc1 Map1b Gars1 Slc19a2 Ivns1abp Pim1 Slc29a1
Denr Psat1 Aldh1l2 Hspa5 Gclm Ets2 Itgb3 Prkg2 Edil3 Moxd1 Rnf19b Ybx3 Vegfc Ttc9 Rsl1d1 Pik3cb Ncam1 Plk2 Dpysl3 Gprc5a Cspg4 Bmal1 Arl4c Hmga2 Chac1
Mak16 Ass1 Ca12 Lrrc8b Cdkn1a Lyar Itga6 Il1rl1 Utp18 Fstl3 Itga5 Ctsw Cdr2 Ppp1r15a Gdf15 Klf4 Acsbg1 Abcc4 Mthfd2 Uchl5 Nuak2 Asns Kctd11 Pa2g4 Mical2
Mphosph10 Serpine1 Iars1 Nsun2 Ak4 Tnnt2 Cyb5r1 Rcc1 Ltv1 Eif2s1 Bdnf Hspd1 Shmt2 Tes Gsto1 Slc25a33 Lrig1 Edn1 Baz1a Arhgef2 Gask1b Inhba Unc5b Rnd1 Ppa1
Hbegf Ereg Slc7a11 Tnfrsf11b Rrs1 Sorcs2 E2f8 Ptgs2 Pkp2 Fbln2 Cd200 Arid5a Slc7a1 Ank Ppid Lrrc59 Postn Adam12 Ccn2 Tspan9 Idh3a Ret Sema7a Slc20a1 Rrp1b
Errfi1 Wdr43 Cfap43 Fkbp5 Hspa4l Hmga1b Cth Cars1 Kmt5a Fam98a Vldlr Phlda1 Smoc2 9930111J21Rik2 Map6 Hs6st1 Cnnm4 Wdr12 Sms Ccne1 Nars1 Msn Chst11 Cd44 Nop56
Odc1 Ptk2b Slc7a5 Ugcg Tmcc3 Hip1r Cdh2 Etf1 Tars1 Skil Dusp3 Ero1a Plaur Sertad4 Aldh18a1 Lamb3 Slc1a4 Ust Slc39a14 Hspa9 Hsp90aa1 Rflnb Pla2g4a Fgf2 Met
Fgd3 Wdr3 Enpp1 Gjb3 Lrrfip1 Pvr Anxa8 Vegfa Gnl3 Tuba4a Rdh10 Bcat1 Macir Myo19 Tfrc Lars1 Pop1 Amd1 Raph1 Gfod1 Orc2 Aen Pi4k2b Ercc1 Arhgap22
Pdgfc Lrp8 Nt5e Dkc1 Ptgs1 Mapk6 Hmga1 Endod1 Strbp Afg2a Trib3 Ccn4 Gpt2 Orai2 Ltbp2 Ptgfrn Ddx21 Nudcd1 Sanbr Ppat Uck2 Ripk2 Grem1 Dusp6 Pno1

Down-regulated or lower (250):
Lama4 Pawr Aldh6a1 Cped1 Csad Olfml2a Deptor Ssbp3 Cebpa Pdgfra Rtn4rl1 Pak3 Dennd2b Ptx3 Sema3f Maf Ddit4l Armh4 Pdlim2 Pnrc1 Btbd2 Mfap5 Zfp36l1 Gas1 Chrdl1
Ephb3 Cd248 Cdh13 Ephb6 Clec11a Mgp Fabp4 Rassf2 Fto Gas6 Steap3 Cav1 Glis3 Cyp1b1 Il1rn Tle2 Ogn Fam13c Ccn3 Cmtm4 Cmtm3 AC109138.1 Prelp Kazald1 Ptgfr
Comp Syt13 Bmf Cavin1 Samhd1 Bmp4 Mmp9 Nynrin Lrrc17 Itm2b Atoh8 Tinagl1 Fgfr2 Omd Pgm5 Rspo2 Cxcl12 Lmo7 Fcgrt Tcp11l2 Fbn2 Nid2 Tgfb2 C1qtnf1 Ssc5d
Pdp1 Sorbs2 Ahrr Penk Tcn2 Lmod1 Svep1 Ttyh2 Snai2 Wif1 Hoxc13 Pmp22 Tmem119 Ccn5 Olfml2b Atp6v0a1 Arhgef6 Trp63 Azin2 Ddah2 Efemp1 Mturn Lifr Mcc Peli2
Adamtsl4 Srpx Nmnat2 Zhx1 Irx1 C1ra Cyp26b1 Synpo Kitl Sorbs3 Mustn1 Aspn Plekhf1 Irx5 Otor Col6a1 Id3 Man2b2 Pparg Gulp1 Emilin2 Smad6 Igf1 Antxr1 GM9747
Aldh1a7 Vegfd C1s1 Pdcd4 Hsd17b11 Tmem26 Npnt Tlr2 Cbr2 Ndnf Pdgfrl Gas2 Pitpnc1 Dync2li1 Thra Wnk4 Lpl Mmp19 Slco2a1 Tapbp Calcoco1 Sgce C1rl Sncaip Islr
Prrx2 Selenop Sparcl1 Il1r1 Osr1 Ecm2 Ahr Fos Sned1 Maged2 Marcks Cpq Plb1 Adm Arhgap18 Tgfbr3 Nsg1 Pik3r1 Mylk Adam23 Shox2 Tprg1 Cst3 Sdc2 Megf6
Ccng2 Col4a5 Gm2a Rcan2 Aplp2 Rgl1 Ttyh3 Tmt1a Akap12 Ctsf Sfrp2 Col27a1 Plpp3 Kank1 Olfml3 Zfp503 Matn2 Gatb Tcf7l1 Stat5a St6galnac2 Nr2f1 Gstm1 Zfp395 Ptn
Serpine2 Txnip Cp Mest Arrdc4 Hpgd Net1 Ttc28 Fam43a Mgst1 Angpt4 Mtus2 Cirbp Pik3ip1 Plat Lrrc32 Enpp2 Gas7 Mme Carns1 Ca3 Aoc3 Acadm Ctso Eya1
Plin4 Nrep Mmp23 Mxd4 Fst Snx33 Selenbp1 S1pr1 Fzd1 Fhl1 Kctd12 Col6a2 Fmod Pltp Cygb Mrgprf Tent5a Gprc5c Nfia Gstt1 1500009L16Rik Mettl27 Stom Smarca2 Colec12

Study: GSE150008
